Perturbed factor: SOX2 (DataSet_03_241)
Organism: Homo sapiens
Source: KnockTF
Method: differential expression after knockdown or knockout of a transcription factor or cofactor; direction is not given

Most changed genes, in the source's order (500):
EDAR, EDN3, HDC, RUNX3, KRT23, EFEMP1, MOBP, GEMIN4, TLCD3A, HMOX1, SOX2, CEACAM6, BGN, IL13RA1, FZD1, S100P, ENC1, IFI27, DIO2, DLX3, INHBE, RASD1, POU3F2, ANKRD29, ADAMTSL2,
JAG1, ZNF750, HES5, KRTAP8-1, SP7, FAM107B, MYT1, KRT74, APCDD1, MT3, OTOP1, IGFBP3, SFN, NPR3, DKK1, HOXC8, WIPI1, CYP24A1, LPAR1, BTLA, CTLA4, ABCC3, GHR, TLR4, APOE,
WNT5A, NHSL1-AS1, ADAMTS1, ARID5B, TDO2, SMIM43, PRKAB1, CYP26B1, ZNF608, TRIB3, NEDD9, RHBDL1, TWIST1, SP6, GFPT2, PTPRO, CHL1, SLC1A5, UNC5B, LOC90586, CGN, ADH1C, ASS1, CACNA1E, MTSS1,
PCDH19, STXBP6, DDIT4, SHISA2, CXCL8, CTSZ, FOXA2, PROX1, SEMA3C, CATSPER2, GOLGA8B, NPTX1, INSIG1, SOX21, NBPF14, HAS3, RRM2, KRTAP19-4, FBN2, SLC9A4, MSRB2, TMEM163, ADGRL2, CYP27B1, SNAI2,
ZNF549, KRTAP19-1, DTL, CTH, FOXD1, CLIP4, CYP4X1, PIPOX, ADH1A, MC1R, MTERF1, FHOD3, SERPINB8, NLRP8, ZNF69, ST14, TRPC3, S100A11, DUSP19, ANXA3, TMEM158, EFNA1, NPIPA1, HOXC4, ASCL1,
CCDC3, UCP1, OR4A16, SLC7A11, SLC25A51, OAS3, SLC20A2, MT2A, KRTAP19-3, METRNL, MAP3K8, KIFC2, MCM10, HOXC5, TBX2, DPYSL4, SMS, CBX1, PROM2, CAPRIN2, FTH1, MOCOS, SNORD4A, IL11RA, E2F2,
MYCN, HMGCS1, XPR1, CRABP2, FBXO30, EPDR1, GJA1, TNFSF10, CEMIP, PEG10, MCTP2, SASH1, NUDT1, TSC22D3, EPAS1, TMEM200A, TFF3, IDUA, SNORD56, RASL11B, SESN2, TUBB7P, POU2F1, DDIT4L, RAP1GAP,
F12, ATF5, BLZF1, CEBPB, SGMS2, LOC400027, PDLIM1, USP49, ME3, GINS2, GGA1, SLC1A4, STC2, NBPF3, CABYR, GOLGA8A, CHST9, TK1, ZNF577, CAV1, LYPD6, NBPF11, PRIM2, EID2B, DISP1,
LIPG, TNFRSF19, PCOLCE, HSPA6, KCNE3, KRTAP19-6, SLCO2A1, RECQL4, CHN2, KCNH6, CBX4, TNFAIP2, CYP4F11, SNORA33, ALG6, VLDLR, OPRK1, CKMT1A, MSX1, TSPAN5, HPGD, LRRC45, XTBD1, PDE4C, XPNPEP3,
SUV39H1, WNT11, HSPA12A, HAS2, SYT1, ZNF682, EPHX1, ADHFE1, ENTPD3, SOX13, SP8, CDKN1A, CTHRC1, KCNK2, GFRA3, LOC729603, USP36, SERPINI1, MSRB3, MAF, SPAG6, NRCAM, SLC39A12, MICB, PPP2R2C,
MAGT1, ULBP1, FLRT2, SYK, SIM2, ZNF14, ZNF536, FOSB, LYPD1, SNORD36C, ARHGEF3, PRR7, UBALD1, LMOD3, TCF4, SNORA70, RAB3IL1, ZNF786, PRSS23, LRRFIP1, TACSTD2, PDE4D, FHL2, MT4, GSN,
ZNF45, DDX51, EEF1A2, CREB1, FRMD6, BARD1, IFRD1, SEMA3E, HRK, CHSY3, FEN1, MALT1, MZF1, ITPKA, SNORA32, LOC338799, LFNG, NUPR1, CDCA7L, ASB9, TNFRSF11B, GINS4, DDIT3, SSR3, GRIPAP1,
GPX3, RCAN2, BBS2, CPEB2, METTL21A, CXXC5, COL24A1, CADPS2, PCK2, ZNF598, PLPPR4, PRORP, LRIG1, LGALS3BP, ZNF430, GPR37, PTCH1, MIPEP, DAPP1, LRIG3, PCDH18, FGF20, AXIN2, NCOA7, MAD2L1,
MKX, GPC2, GLCE, DEDD2, OSBPL6, HERPUD1, SLC44A4, SULT1A1, ALPP, CCN3, LRRC8D, SLC3A2, ZNF652, PSMC3IP, COL7A1, CDCA5, TMEM132A, FGFBP2, HSD17B7, TLE2, LNX1, SNORD21, ISL1, SH3GL3, GCLM,
PTGFRN, KRCC1, SH3BP4, RIMS3, PTX3, COX19, BUB1B, NRXN3, TGFBI, PDE4B, ID3, FGF13, NPC1, ARID2, MAP3K1, DDR2, SIPA1L2, MAPK8IP3, ARL4A, KCNJ8, ADIPOQ, DLEU2, EID3, SPIRE2, GPT2,
RASIP1, JADE2, REEP1, SNORA64, PKD1, IL18, SLC7A8, HES2, AMH, NSG1, RGS16, PRRX2, TDRD1, PPP3R1, SLC9A9, COL9A2, STX2, PLK4, SNORD31, DUSP6, LAMB2, PPM1M, TNS3, GATA2, KIAA1671,
CST7, STAG3L2, GNG4, CCR6, CENPK, ITIH5, NXN, CA2, HIPK2, SMAD7, MIGA1, STK38, CCDC92, CARS1, LBX2, CCNE2, PTPN14, CILK1, FNDC3A, TNIP3, RRM1, IGFBP7, RSBN1L, ARV1, SCN4A,
LHX2, TCAF1, NMU, NEFL, DNASE2, PKMYT1, SNORD30, KIFC1, CD55, TNFRSF25, GJC1, SCG3, FOLH1, OPLAH, TJP3, NUP37, PNN, ADAM19, LIN7A, SORL1, TPM2, TUBAL3, MBD4, CMTM7, THOC3,
BIN1, ZMAT3, MPP1, TNFRSF10B, TSKU, PDCD7, MT1G, TMEM169, SERPINE2, FANCG, STEAP3, MVK, ZKSCAN3, COPS9, BMP6, RBP4, NUP93, TMEM39B, LOC440900, CYBRD1, RAB31, SLC25A37, CCPG1, MYB, RNF41,
NFKBIZ, RPA3, RWDD2A, CDC7, CMKLR2, COMMD10, RCOR2, VARS2, ZCCHC8, GSTA4, CHMP3, SCNN1A, TSPOAP1, TMSB4X, RBM11, ZFPM2, BUD13, NOL3, KLHL42, GARS1, LUM, MELK, NFIB, KLK3, MPP3
